POPDC3
Homo sapiens, Harmonizome dataset LINCS L1000 CMAP CRISPR Knockout Consensus Signatures

popeye domain containing 3 (NCBI Entrez Gene Database, 64208)

Link: https://ncbi.nlm.nih.gov/gene/64208
Set type: gene perturbation
Association: gene-gene associations by differential expression of gene A following perturbation of gene B
Measurement: gene expression by L1000 assay

Increased expression (249):
CHP1, SPON1, CLCA1, TLCD3A, KRT20, FABP1, ADAMDEC1, GNAS, AKR1C3, UGT2B17, SLC26A3, IFITM1, SPINK4, REG1A, RPS4Y1, NFKBIE, DHRS11, SELENBP1, TCIM, GPA33, ZG16, PLA2G2A, SELENOP, CHKB, MUC2,
ADH1C, PCK1, REG3A, CLCA4, OLFM4, ENPP2, CXCL13, HACD1, CXCL10, FZD5, FKBP1B, CEACAM7, SI, SST, AKR1B10, CXCL9, DEFA5, GPX2, HSD11B2, AGR2, PRDX2, PCK2, MUC4, KLRB1, LGALS4,
ADH1B, MT1E, CP, MEP1A, PLK1, CDH17, CHST2, SLC44A4, CYCS, MAGEA3, PRKCB, MYO5C, MICAL2, ADORA2B, ALDH1A1, MS4A12, CA12, SLC26A2, MUC13, TSPAN8, CALML4, REG1B, ACSL5, LRRC19, SCNN1A,
UGT2B15, RAB40B, FGFR3, AOC1, CYP3A5, POSTN, DEFA6, GCG, SNAP25, GSTA4, FEZ1, HEPH, SERPINF1, PAK1, RARRES1, GDE1, ACOT13, TMT1A, ELP5, NOX1, GALNT12, FAR2, ECI2, HIGD1A, NAT2,
L1TD1, PIGR, ATP5F1C, ANPEP, CEACAM5, CAMK2N1, MT1F, FCGBP, AMD1, MAGED1, MFAP5, CXCL11, TRAPPC3, MAPK6, S100A14, GCNT3, MSMB, FAM171A1, RPS5, EFHC2, COL4A6, ANG, CCL11, OTULINL, CPA3,
TOX3, CD320, DMAC2L, PLAAT4, TDP2, SULT1B1, NTS, ITGAE, PRR5L, ST18, SMAD7, GUCA2A, RETREG1, ARHGAP44, ANKRD10, SLC27A2, SATB2, MAPKAPK5, ADH5, KRT19, GCLC, ITK, CLMN, CETN2, LGALS2,
E2F5, POLE2, TSEN2, BMERB1, ACSF2, CHP2, HPGD, LGALS13, DHDDS, TMEM14B, TUBA1A, CCR2, CCND2, AQP8, GRIA2, TMEM126B, B4GALT1, TXNDC9, ARL14, RCAN2, ADAM28, PRKAR2B, DUSP2, SLC6A8, RBM3,
RCN2, LSM2, HMGN4, TPD52, IL32, MT1M, CHN2, VWA5A, THAP12, TPGS2, CFTR, NXT1, SDHAF3, PIP5K1B, SKIC8, HMGB3, MRS2, ITM2C, ID2, ACAA2, BCL2L14, TST, SPTSSA, CKS2, BTG3,
IARS2, RFK, VPS72, CDC20, IL2RB, LEFTY1, MAN1C1, PDE9A, SLC16A1, S100B, ATG5, UQCRC2, C1QTNF3, COG2, PON2, TMEM230, SERPINB9, THYN1, UCHL1, CRIP1, FOXA2, SLC4A4, BAG2, MYO1A, UGP2,
FUCA1, C3, NR1I2, PCNA, GINS1, S100A4, SRI, NPTN, GGH, PEX11B, RRAS, FOXG1, CRYL1, CD2, ARPP19, PTP4A1, FCER1A, CHRDL1, ANKRD40CL, CA4, PIGZ, TUBB2A, CLDN3, PLS1

Decreased expression (250):
HSPA1A, RB1, SCGB1D2, SCGB2A2, TACSTD2, KRT23, KRT14, CHST15, AZGP1, S100A8, ARHGAP29, KRT15, S100A9, PODXL, G0S2, CRISP3, PLK2, SLPI, ADI1, NAV2, SERPINB2, NIBAN1, ALCAM, CAV2, RCBTB2,
FABP4, MEF2C, KRT5, FOSB, PPP1R3C, NTRK2, DKK1, AMOTL2, RRAGD, VWF, TTN, BHLHE41, XIC, PIP, NDRG1, S100A7, OXTR, PEG10, VNN1, RTN2, CXCL8, ACSL1, ANXA3, KIF2C, PBX3,
NELL1, TFAP2C, CDKN1A, FRS2, CCNA2, HSPB8, P3H2, TRIM29, REEP1, KRT17, CD93, CKM, STC2, GNG11, CSRP2, CSGALNACT1, MYBPC2, CALML3, KLF2, SPRR3, APOLD1, LIMCH1, CXCL12, CDH5, SRGN,
PHLDA1, PALMD, DAAM1, ADGRG6, CX3CR1, FHOD3, AZU1, KLK11, ANO1, TCN1, ZNF160, RNASE3, TMEM45A, TP63, HSPA6, ALDH1A3, HBB, KYNU, SULT1C2, EGR1, PTPRE, TFPI2, ACTA1, TNNC2, TNNI2,
TNFRSF10B, PAPSS2, RGS5, MGP, IL17B, MCFD2, PRG2, TNNI1, PPP1R15A, MAP4K4, TBC1D9, CAV1, ADGRF5, DDR2, GATM, ARMCX3, SERPINB4, DDX21, TNNC1, CITED2, THBD, DYSF, ARAP2, ARG1, RGS4,
IRS1, OLFML2A, COLEC11, EHD3, EEF1A2, HERC5, VEGFC, FRMD4B, NFATC3, RABGGTB, WWC1, DNAJB2, IFRD1, IER5, FZD10, RASGRP3, ADM, NLGN4X, LHFPL6, GADD45A, PELI1, CEBPB, NOTCH3, PTN, PTPRK,
DDAH1, EMP2, CTSG, MYOF, ZHX2, LY96, KCNK12, MKNK2, ZNF721, SLC16A2, CALML5, MYL11, COL15A1, PRRC2C, BGN, VTCN1, RGS16, PFKFB3, SPRR2B, KCTD12, RYR1, MARCKS, ERG, CDV3, TWIST1,
RETN, LMO2, COXFA4L2, PPFIBP1, WLS, RRM2, ZFP36, TM4SF1, FLNA, PKIA, SLC18A1, WNT5A, ROBO1, VLDLR, CRABP2, ARNT2, FGR, PPP2R3A, PERP, HEG1, ZNF611, HSPA5, MYL1, BAG3, RUNX1,
THBS4, PIEZO2, NOTCH2NLA, IFIT3, SYNM, ITGAM, ATP8B1, VCL, CLEC2B, BCL2A1, JAK1, DDIT3, KLK5, CCN2, MMP7, MYBPC1, HOMER1, INHBB, DNAJA3, CD55, MYL2, HOMER2, CHSY1, PLXDC1, SCGB2A1,
IER2, KLK10, ITSN2, TIE1, COL14A1, SP140L, ALOX5AP, PTP4A3, ADGRL2, KDM5A, PXDN, S100A12, MFAP3L, SRPX, SMARCA2, NOTCH2, PPL, ABCA1, TAGLN, ENAH, AQP1, MYO6, OGA, NCOA3, PPP1R13L
